# Cdk7 Thz1 Alters Ends GSE102243 2

Organism: Homo sapiens
Source: Enrichr library RNAseq Automatic GEO Signatures Human
Set type: genes differentially expressed between conditions of a GEO RNA-seq study

Up-regulated or higher (250):
ADGRA2 PTPN22 POLR2A SAT1 RBM14 MYLIP NHERF1 AC012314.6 LRRC75A GANC RP11-844P9.2 TSPOAP1 CH17-431G21.1 MANBA PCED1A TTLL5 MT-ATP8 AC008268.2 SIRPB2 LENG8 FAM157A BNIP3L RP11-572P18.1 CLEC12A AC012314.1
NBPF19 SND1 LYZ STXBP1 DENND5A SPATC1 RPL28 MEGF8 ATG16L2 BPI KDELR1 CREB5 SPARC TECR ENO2 RYR2 AC012314.2 ABCC9 CD300LF PLOD1 BST2 ACCS VSIG4 LOX PTPRG
STAT2 KMT2E MPO CST7 KDM4B PLCB2 AC004057.1 PLEK P4HA1 RAB44 PRDM8 AFF1 PTPRF PLXNA3 DDIT4 TRIM9 PHF21A NDUFB7 GAB2 EVI2B LAMC3 MT-ND4L NXF3 DHCR7 LBH
CLK1 ADGRE5 CREB3L2 PFKFB4 NRGN GLRX GPNMB PNRC1 IGSF10 FOSL2 MTRNR2L12 SLC2A11 RPLP1 FTH1 GABRP FADS2 TSPYL2 GLUL PRAM1 SERPINB8 CHST11 NCKIPSD DLG4 CITED2 SESN3
RP11-1023L17.1 ELANE GRIK5 APLP2 SLC28A3 NBPF1 DHCR24 RP11-12A20.7 MXD1 CAT CRTC2 BCKDHA LTBP4 NHSL1 PRSS57 C1orf21 PLIN2 CD300A SRGN TENT5A IRF2BP2 COL27A1 ARHGEF1 AFF3 TP53I11
MEF2D CEACAM6 TPSAB1 AC012314.3 OGT LTBP3 NEDD9 GABBR1 FTL MTND2P28 SCD M1AP RPL23AP42 UQCR10 ZNF395 SYNGAP1 TSPAN7 SEZ6L2 LAMA3 SCGB3A2 PREX1 DST SEC31B MCMDC2 ZFP36L2
EPHX2 BRD2 SV2A ANTXR1 LRP1 BTG1 RERE SIGLEC12 SIRPB1 VAT1 TRGC1 SIGLEC6 MT-ND3 SERPINH1 CTSG LGALS8 NDRG1 FDFT1 AGTRAP SLC27A1 ARAP1 PCYT1B NFKBIZ HLA-DPA1 CSF3R
POLR2J RPS28 FCGR2C LCP1 KIAA1549L ACACB SYNE2 AC012314.4 WDR27 RPL13P12 SLC2A3 NAV1 TTN NPIPB4 CDK15 CYFIP2 ZFP36L1 CCNG2 SULT1C2 RGS18 ZNF701 NEO1 MTRNR2L11 RPL9P8 SLC2A5
STING1 ANKZF1 MT1X ICAM1 TUBB4A THEMIS2 LYST VAMP1 AZU1 ACTMAP CAPN3 KALRN GYS1 ACADVL FCGRT FLNB PPFIA4 DENND1A APOBEC3G RP11-206L10.2 OPTN FHIP1B PTGER4 PDE4B TNFRSF10D
ARRDC3 SIRPA FCGR2A TOB1 RP11-777B9.5 YPEL2 LOC102724594 CD34 TRGC2 NEDD4L PTMS ABHD4 MTATP6P1 INTS3 VEGFA ZNF385A SIPA1L2 AC012314.5 NRXN2 FADS1 ANKRD20A5P TSPAN14 CLEC2B MTRNR2L1 BNIP3

Down-regulated or lower (250):
ABCC4, AC024592.12, ADAM10, ADAMTS7, ADO, AEN, AGO2, AHRR, AK6, ALDH1B1, ANKRD13C, ANKRD40, ANPEP, ARID5B, ARL11, ARL5A, ASPM, ATP13A3, B3GALT6, BLM, BRCA1, C3orf62, C9orf40, CARNMT1, CASP8AP2,
CBFB, CBX5, CCDC137, CCM2, CCNB1, CDC27, CELF2, CENPE, CEP55, CFAP54, CHD7, CHORDC1, CMTR2, CNST, COA7, CPSF2, CPT1A, CST3, CTB-63M22.1, CTD-2192J16.22, CUL2, DDAH2, DDI2, DDX21, DEPDC1,
DEPTOR, DGKH, DIS3L, DLGAP5, DNA2, DNAJA1, DOK1, DSCC1, DTX3L, DYNLL1, E2F8, EEF1A1P11, EEF1A1P5, EEF1A1P9, EEF2KMT, EIF2S1, EIF3FP3, EIF4A3, EIF4BP7, EIF4E, EIF5AL1, EMBP1, EPOP, ERG, ESF1,
EXOSC3, FABP5, FABP5P3, FADD, FAM3C, FANCF, FBN2, FEM1A, FJX1, FMNL3, FTSJ3, GEMIN5, GNL3, GOPC, GS1-184P14.2, GTF2E1, HEATR3, HIGD1A, HIP1R, HIVEP3, HNRNPA1L3, HNRNPUP1, HOMER2, HOXD13, HSP90AA1,
HSP90AB2P, HSPA8, HSPE1P3, HSPH1, ICE1, IKZF1, IKZF2, INKA1, IP6K1, IPCEF1, ITM2A, JSRP1, KCTD20, KIF20B, KNSTRN, KPNA2, LARP4, LDHAP7, LETM1, LIMS1, LPAR6, LPCAT1, LPIN2, LYN, MCM6,
METTL23, METTL2A, METTL2B, MGAT2, MLH3, MMACHC, MMP28, MORC4, MRFAP1, MRFAP1L1, MRPS23, MTCL2, MTCO1P12, MTHFD1L, MTND4P12, MTRNR2L4, MTRNR2L6, MYOF, NAP1L1P1, NBEAL1, NEK6, NETO2, NIFK, NIP7, NKD1,
NOL11, NPR3, NSUN2, NUCKS1, PANK1, PARP1P1, PCF11, PMEPA1, POLR1F, POLR1G, POLR3G, POU3F3, PPP1R10, PPP1R14B, PPP1R14BP3, PPP3CB, PRICKLE4, PRMT6, PSAT1, PSMC1P1, PSME3, PTER, PTPN13, PTPN6, PURB,
PUS7, RANBP2, RBM15B, RCBTB1, RGS9, RIOX1, RIOX2, RP11-1035H13.3, RP11-134E15.2, RP11-159J3.1, RP11-166B2.1, RP11-424C20.2, RP11-641D5.1, RP11-651P23.4, RP11-665C16.9, RP13-444K19.1, RPL12P38, RPL13AP5, RPL14, RPL21, RPL23A, RPP38, RPS26, RPS2P7, RPS6KA3,
RPS9, RPTOR, RRP1B, SAMSN1, SAPCD2, SEPHS2, SETDB2, SHLD2, SLC39A10, SLC39A14, SLC46A1, SLC5A3, SMG8, SRSF1, SRSF3, TAOK1, TASOR, TASOR2, TDG, TDP1, THAP5, TMEM192, TOE1, TOP2A, TRIM65,
TRIP13, TRMT10C, TTC4, TWF1, U2AF1, UBASH3B, UBC, UBE3C, UBR3, UBTF, UMPS, UTP15, UTP18, UTP20, VKORC1L1, WDHD1, WDR89, WWC2, XPO5, XRCC2, ZMPSTE24, ZNF202, ZNF253, ZNF486, ZNF623

Study: GSE102243
